Organism: Homo sapiens
Source: Enrichr library LINCS L1000 Chem Pert
Set type: genes differentially expressed after treatment with a drug or compound
Resource: https://clue.io/

Up-regulated or higher (46):
- ZNF148 (zinc finger protein 148)
- CEP135 (centrosomal protein 135)
- USP22 (ubiquitin specific peptidase 22)
- IDH3A (isocitrate dehydrogenase (NAD(+)) 3 catalytic subunit alpha)
- CERS4 (ceramide synthase 4)
- CTRL (chymotrypsin like)
- XBP1 (X-box binding protein 1)
- CYSLTR2 (cysteinyl leukotriene receptor 2)
- SYK (spleen associated tyrosine kinase)
- C6orf62 (chromosome 6 open reading frame 62)
- ATP13A1 (ATPase 13A1)
- APBA1 (amyloid beta precursor protein binding family A member 1)
- CAPG (capping actin protein, gelsolin like)
- IL1B (interleukin 1 beta)
- GPR22 (G protein-coupled receptor 22)
- TGFBR2 (transforming growth factor beta receptor 2)
- CD47 (CD47 molecule)
- APOE (apolipoprotein E)
- WSB1 (WD repeat and SOCS box containing 1)
- ADAMTS7 (ADAM metallopeptidase with thrombospondin type 1 motif 7)
- CALU (calumenin)
- IKBKB (inhibitor of nuclear factor kappa B kinase subunit beta)
- JMJD7 (jumonji domain containing 7)
- HTR5A (5-hydroxytryptamine receptor 5A)
- HADHA (hydroxyacyl-CoA dehydrogenase trifunctional multienzyme complex subunit alpha)
- GNAI2 (G protein subunit alpha i2)
- CCDC40 (coiled-coil domain 40 molecular ruler complex subunit)
- SMAD3 (SMAD family member 3)
- ACTL7A (actin like 7A)
- FN1 (fibronectin 1)
- KLK13 (kallikrein related peptidase 13)
- PTPRC (protein tyrosine phosphatase receptor type C)
- AFF1 (ALF transcription elongation factor 1)
- FOLH1 (folate hydrolase 1)
- DAG1 (dystroglycan 1)
- IQGAP1 (IQ motif containing GTPase activating protein 1)
- NR1H2 (nuclear receptor subfamily 1 group H member 2)
- DDIT4 (DNA damage inducible transcript 4)
- ITPR2 (inositol 1,4,5-trisphosphate receptor type 2)
- DYNC1LI1 (dynein cytoplasmic 1 light intermediate chain 1)
- TCF12 (transcription factor 12)
- GINS3 (GINS complex subunit 3)
- BEX4 (brain expressed X-linked 4)
- EPRS1 (glutamyl-prolyl-tRNA synthetase 1)
- P2RY2 (purinergic receptor P2Y2)
- ITCH (itchy E3 ubiquitin protein ligase)

Down-regulated or lower (32):
- EEF1A2 (eukaryotic translation elongation factor 1 alpha 2)
- ELSPBP1 (epididymal sperm binding protein 1)
- CIZ1 (CDKN1A interacting zinc finger protein 1)
- ABCC6 (ATP binding cassette subfamily C member 6)
- SMNDC1 (survival motor neuron domain containing 1)
- ZC2HC1C (zinc finger C2HC-type containing 1C)
- BBS4 (Bardet-Biedl syndrome 4)
- EIF4B (eukaryotic translation initiation factor 4B)
- AKR7A3 (aldo-keto reductase family 7 member A3)
- GPATCH3 (G-patch domain containing 3)
- CCNH (cyclin H)
- BUB1 (BUB1 mitotic checkpoint serine/threonine kinase)
- EI24 (EI24 autophagy associated transmembrane protein)
- OXCT1 (3-oxoacid CoA-transferase 1)
- STAT5B (signal transducer and activator of transcription 5B)
- DNTTIP2 (deoxynucleotidyltransferase terminal interacting protein 2)
- IL16 (interleukin 16)
- ABCC8 (ATP binding cassette subfamily C member 8)
- NR0B2 (nuclear receptor subfamily 0 group B member 2)
- TFDP1 (transcription factor Dp-1)
- ITGB5 (integrin subunit beta 5)
- NR0B1 (nuclear receptor subfamily 0 group B member 1)
- ODR4 (odr-4 GPCR localization factor homolog)
- BAD (BCL2 associated agonist of cell death)
- CDK10 (cyclin dependent kinase 10)
- C1orf116 (chromosome 1 open reading frame 116)
- AHCYL2 (adenosylhomocysteinase like 2)
- NUP133 (nucleoporin 133)
- P4HA2 (prolyl 4-hydroxylase subunit alpha 2)
- DLEC1 (DLEC1 cilia and flagella associated protein)
- CLTA (clathrin light chain A)
- DPF2 (double PHD fingers 2)

Gene set: CPC010 VCAP 24H-cladribine-10.0
